# CCNG2 (DataSet_03_037)

Organism: Homo sapiens
Source: KnockTF
Method: differential expression after knockdown or knockout of a transcription factor or cofactor; direction is not given

Most changed genes, in the source's order (500):
AGR3, IFI44L, CMPK2, IFIT1, IFI44, SAMD9, MAT2A, IFI27, NMI, PSMB8, BST2, IFIT3, TRIM16, TRANK1, XAF1, FGF13, OAS1, ASCL1, PARP12, VTCN1, SCUBE2, USP18, DDX60, KLK11, ATP6V0A4,
STT3A, MME, ENO2, TMEM45A, SYBU, ISG15, KLK6, NUPR1, IFITM1, C14orf132, SP110, PSPH, UBE2L6, MUC1, PRORSD1P, CDH18, USP35, ZNF778, NUP43, PHGDH, SERTAD3, HMCN1, PSAT1, HECTD3, KIF14,
ZNF526, TNNT1, COXFA4L3, RPN1, CYP11A1, PHYH, RAI2, H3C2, CALCR, TMCO1, CCNG2, RRAS, MED15, PARP9, UPK3A, MATN3, H2BC21, CA2, PRDX5, ERC2, RAMP3, CD8A, PIAS3, STMN3, TTC7B,
DHRS3, TSPAN1, SPATA7, AGR2, C1orf226, BBS12, ZNF580, YPEL3, OAS2, HERC6, ZBTB26, MLLT11, COL3A1, SERPINE1, COBL, DFFB, C6orf136, LGALS3BP, PPP1R13L, OAS3, DNM1, SHFL, MYPOP, PREX1, WBP2,
EID2B, NIBAN1, SOX2, FOXM1, MOCS3, ZNF432, EIF2S3, C17orf100, AMD1, HOXC6, CLSTN1, UGT2B15, SKA1, CHRAC1, AHRR, CLSTN2, IFI6, BSG, MAST3, BCAS1, MBOAT1, RALGDS, RIPK4, ITM2A, VANGL2,
SERTAD1, SPECC1L, STRN4, PCDH19, FFAR2, IFIT5, EGR1, SLC46A3, MAFF, PADI3, CKB, DTX3L, GIMAP2, SLC16A1, S100A9, BAK1, SULF1, TAAR8, ZSCAN1, IFIH1, GRB14, GAL, PSENEN, SLC7A5, TMEM86B,
RPL39L, CPAMD8, TCF19, RCN1, LOC730101, SNRNP40, RAB8B, CEACAM6, RAD9A, ADORA2B, KRT81, ZNFX1, ESPL1, RBP2, IRF7, SOD2, KRT33A, ZNF879, VAV3, BEX2, EGR2, HSH2D, RBM15, UBE2E2, NKAP,
TSHZ1, GRINA, COL6A3, OPN4, ZNF594, NR2F2, SLC16A2, BAX, ASNS, PDZK1, SYNPO2, GBF1, CRISP3, LINC01551, SOX9, VPS37B, C2CD4C, RNF44, MAP1S, ZNF628, TNFSF10, NFKBIZ, VPS4A, GGA3, TRAPPC6A,
USP54, AHR, F2RL1, PI4KA, RIGI, EVL, XAGE3, AQP3, RNF25, SPEN, CAV1, FHL1, TAP2, OR52D1, ADAD2, NHSL3, DAD1, TDRD7, UCN, BCDIN3D, LDB1, CEBPE, KIAA0408, MDK, TOMM40L,
FRK, MMP9, FAM110A, FN3K, SCN1B, CDCA7L, ANO8, ARRDC3, CST6, TAP1, ELOVL2, DUSP9, RBM4, ASS1, NEK2, ADA, RLN2, CRISPLD1, ENPP7, ELAPOR1, CCDC86, ZNRF3, CCR3, TMEM123, TBC1D2,
DUS1L, KCTD11, MEFV, SOCS2, SREBF1, RRAGB, GPR87, GPT2, PPID, SAC3D1, INA, CCL5, H1-10, GYS1, PHOSPHO2, MICB, FCGR2C, ADCY6, TSPAN31, SELENOM, GJA10, SERPINA3, PRELID3A, SNRNP200, ANXA5,
WDR53, CCDC34, PELP1, TCL1B, HSP90B1, GBP3, ERBB4, FAM111B, SP100, GEM, IFIT2, RFNG, LSR, SRRD, PNPLA4, PMCH, SGCG, LYPD1, RHOBTB3, CASQ2, LARP6, PSMB9, KCNJ8, CDC25B, RAD23A,
TIMP4, SLC35A1, SMAD7, CRKL, PLSCR1, RPS6KA1, C6orf141, TUG1, BMP2, ZGPAT, FBXO6, RNF208, TBC1D10B, ZNF782, CTDNEP1, ZNF251, CENPE, CDKN2B, MXI1, PPM1E, NETO2, ZNF296, HAS3, CRCT1, ZIC2,
MNS1, CCDC92, ADAR, TMEM109, HS3ST2, HNRNPUL1, SASH1, PPM1K, SLC16A7, ZNF474, GLIPR2, NOTCH3, ABL1, EGF, FAT1, PARP14, PLIN2, RPGR, LSS, MRPL11, FAM174B, UGDH, ZNF876P, RGL1, ABCA7,
RBM4B, SYT3, MTHFD2, TNFAIP8, TNIP1, SGCE, CASKIN2, COX4I2, TMC1, CRLF1, AKR1C3, CCR10, CHTF18, SPAG1, MLKL, GCHFR, BEGAIN, CARM1, FOXI1, STX12, CALM1, MKI67, WSB2, WDCP, RET,
ATF4, LOC100129550, ITGA3, RIMS3, STAT1, DDX5, STRADB, ASPHD1, PSKH2, PODXL, CDKN2C, PGM2L1, NAALADL2, LAMC1, LYPD6, PLBD1, SRD5A1, FLII, RAB31, TRIB2, EIF2AK2, NPDC1, RBM14, GPC6, EIF2AK1,
GPR75, LCN2, CXCL10, SECTM1, COL12A1, RNF43, RBM12B, CWF19L1, MCM2, KLF4, PDYN, ATCAY, HERC2, NXPH4, ABHD15, CDCA8, JAG2, LAMA1, PPIB, ZBTB2, ZNF142, THG1L, DPY19L1P1, OR10H2, SLC9A6,
OTUD3, ZFP30, SMARCD3, NXT1, D2HGDH, KRTAP8-1, PDP1, EOMES, TRAPPC6B, CTSH, PGGHG, LOC100272216, PGCKA1, S100P, PMEPA1, DDX55, C3orf38, WWC3, POU4F3, ZNHIT1, BRIP1, ADAM9, CAPG, PGM1, CLSTN3,
C6orf52, ZNF610, MAP2, TSPAN6, CHMP2B, DHX58, ZNF146, BCL6, TPD52, HOXB7, INSL4, DORIP1, RHBDD3, N4BP3, LOC100272217, TRAPPC5, TMEM225, SHMT2, FCRLB, IRS2, C12orf57, PABPN1, FLJ12825, GNE, RPAP1,
BARX2, ABCC3, TSPYL4, PRSS54, ABCB10, BRMS1L, ZG16, SLITRK6, ZNF689, OPN3, PCDH8, PRTFDC1, SPDYE2, KIAA0319L, PRR14, SYTL1, ZNF469, ATL2, LGALS9, ZNF696, LDOC1, GLCE, GATAD2B, POLE, GDF2
